# BRD-K04887706_AKT-inhibitor-1-2_HT29_24_h_3.33_um

Organism: Homo sapiens
Source: Harmonizome dataset LINCS L1000 CMAP Signatures of Differentially Expressed Genes for Small Molecules
Set type: small molecule perturbation
Association: gene-small molecule associations by differential expression of gene following small molecule perturbation
Measurement: gene expression by L1000 assay

Increased expression (75):
- 1060P11.3
- ADGRG2 (adhesion G protein-coupled receptor G2)
- ADIRF (adipogenesis regulatory factor)
- AGR2 (anterior gradient 2, protein disulphide isomerase family member)
- AKR1C1 (aldo-keto reductase family 1 member C1)
- AKR1C2 (aldo-keto reductase family 1 member C2)
- AKR1C3 (aldo-keto reductase family 1 member C3)
- BHLHE41 (basic helix-loop-helix family member e41)
- BICC1 (BicC family RNA binding protein 1)
- CCN2 (cellular communication network factor 2)
- CEACAM6 (CEA cell adhesion molecule 6)
- CEP15 (centrosomal protein 15)
- CILP (cartilage intermediate layer protein)
- CLEC2B (C-type lectin domain family 2 member B)
- CPE (carboxypeptidase E)
- CSGALNACT1 (chondroitin sulfate N-acetylgalactosaminyltransferase 1)
- CST3 (cystatin C)
- CYP1A1 (cytochrome P450 family 1 subfamily A member 1)
- CYP1B1 (cytochrome P450 family 1 subfamily B member 1)
- DCN (decorin)
- DPYD (dihydropyrimidine dehydrogenase)
- DPYSL2 (dihydropyrimidinase like 2)
- EDN1 (endothelin 1)
- EDNRA (endothelin receptor type A)
- EPAS1 (endothelial PAS domain protein 1)
- EPB41L3 (erythrocyte membrane protein band 4.1 like 3)
- FERMT2 (FERM domain containing kindlin 2)
- FHL1 (four and a half LIM domains 1)
- FLRT2 (fibronectin leucine rich transmembrane protein 2)
- GADD45B (growth arrest and DNA damage inducible beta)
- GALC (galactosylceramidase)
- GLUL (glutamate-ammonia ligase)
- GPX3 (glutathione peroxidase 3)
- HBB (hemoglobin subunit beta)
- HOPX (HOP homeobox)
- HOXD1 (homeobox D1)
- ID4 (inhibitor of DNA binding 4)
- IDS (iduronate 2-sulfatase)
- IGF1 (insulin like growth factor 1)
- IL13RA1 (interleukin 13 receptor subunit alpha 1)
- ITM2A (integral membrane protein 2A)
- KANK1 (KN motif and ankyrin repeat domains 1)
- KCTD12 (potassium channel tetramerization domain containing 12)
- LGALS1 (galectin 1)
- LGALS3 (galectin 3)
- LPIN1 (lipin 1)
- LYPD1 (LY6/PLAUR domain containing 1)
- LYZ (lysozyme)
- MAGEH1 (MAGE family member H1)
- MDFIC (MyoD family inhibitor domain containing)
- NR3C1 (nuclear receptor subfamily 3 group C member 1)
- PDE4D (phosphodiesterase 4D)
- PLBD1 (phospholipase B domain containing 1)
- PLN (phospholamban)
- PRNP (prion protein (Kanno blood group))
- PSMB8 (proteasome 20S subunit beta 8)
- PTN (pleiotrophin)
- PTPRN2 (protein tyrosine phosphatase receptor type N2)
- RGS5 (regulator of G protein signaling 5)
- S100A12 (S100 calcium binding protein A12)
- S100A8 (S100 calcium binding protein A8)
- S100A9 (S100 calcium binding protein A9)
- SCYL3 (SCY1 like pseudokinase 3)
- SERPINB1 (serpin family B member 1)
- SERPINF1 (serpin family F member 1)
- SSPN (sarcospan)
- SST (somatostatin)
- TFPI (tissue factor pathway inhibitor)
- TFPI2 (tissue factor pathway inhibitor 2)
- TPSAB1 (tryptase alpha/beta 1)
- TPSB2 (tryptase beta 2)
- TSPAN8 (tetraspanin 8)
- WASF3 (WASP family member 3)
- WWTR1 (WW domain containing transcription regulator 1)
- ZEB2 (zinc finger E-box binding homeobox 2)

Decreased expression (13):
- S100A2 (S100 calcium binding protein A2)
- WNT5A (Wnt family member 5A)
- CDKN2A (cyclin dependent kinase inhibitor 2A)
- RGS4 (regulator of G protein signaling 4)
- ANO1 (anoctamin 1)
- BID (BH3 interacting domain death agonist)
- TMEM158 (transmembrane protein 158)
- ODC1 (ornithine decarboxylase 1)
- GOLGA8A (golgin A8 family member A)
- COL4A5 (collagen type IV alpha 5 chain)
- SORD (sorbitol dehydrogenase)
- ABCC5 (ATP binding cassette subfamily C member 5)
- KRT17 (keratin 17)
